Gene set: Doxycycline (monohydrate)_NCI-H460
Species: Homo sapiens
Database: Harmonizome dataset Tahoe Therapeutics Tahoe 100M Perturbation Atlas
Description: Doxycycline (monohydrate) perturbation in NCI-H460 cell line (Tahoe Therapeutics)
Set type: drug perturbation
Association: gene-drug perturbation associations by differential expression of gene following drug perturbation
Measurement: gene expression by RNA-seq

Increased expression (100):
GBE1, NAMPT, SPAG9, KDM6A, FNDC3B, ERO1A, KMT2C, NUP58, ESYT2, AGFG1, MAP4K4, KMT2E, MGAT5, ATP13A3, WDR43, AKT3, USP3, FAM13A, NCKAP1, SOD2, ADAM17, UBA6, PTPN12, PSMD14, B4GALT5,
CAMTA1, BTAF1, CDC73, RNF145, NBAS, DHX9, HELZ, HIF1A, WAC, PUM2, PSME4, TNIP1, ANXA5, USP9X, HIVEP2, DHX15, AHCTF1, RTN4, TSC22D2, RBPJ, CHD1, TRIO, TFG, ECPAS, GPRC5A,
ZNF292, EEF1A1, PDPK1, ADAM9, MCL1, HNRNPU, MSN, PTK2, CNOT1, ANKRD11, ZFAND3, CXCL8, GRB10, NCAM1, ARRDC3, CTBP2, LRRFIP2, SUCO, SREK1, OLA1, AHR, MATR3, ERRFI1, OGT, NGLY1,
HOOK2, PPP2R2A, MYO1B, SRPK2, RBM39, TPD52, CCNL1, PHLDA1, RPS6KA3, DYRK1A, RAD23B, PCBP2, CNOT4, CHD1L, DPY19L1, RASA2, RICTOR, DIAPH1, EGLN1, USP12, PIK3C3, DENND4A, TRA2A, FAR1, SMG7

Decreased expression (100):
CD55, GAPDH, PDE4D, VIM, CYP1B1, TMSB10, GDA, FTL, HSP90B1, PITPNC1, RPS6, TPT1, RPLP1, PTMA, PM20D1, RPS8, RPL12, FN1, RPL35A, PDE10A, P3H2, RPL26, SMYD3, RPL31, RPS12,
RPL37A, BASP1, RPL19, RPS24, MT2A, PDLIM5, KYNU, RPS19, CDH11, TFPI2, SPOCK1, S100A6, EIF1, RPS3, NPAS2, DST, RPS27A, VCL, RPLP0, RPL23, RPL36A, RPL34, COL5A2, RPL7A, PLCB1,
SLC7A2, SLC7A11, PLEKHA5, NUCKS1, RPL9, PSD3, RPLP2, RPS23, RPL36, HSPD1, SERPINE2, NCOA7, ACTG1, RPS27, GNAS, RGS2, TM4SF1, SOX4, RPL11, RACK1, COL8A1, CANX, MYOF, RPS14, RPS21,
RPL37, INHBA, TGFBI, SLC38A2, NT5C2, DPP10, RPS29, RPS4X, PDE3A, PABPC1, RPL35, SH3KBP1, RPL13A, AGTPBP1, IGFBP3, NTN4, RPS16, COL4A5, RPS13, PRKN, HLA-B, CDH13, RASSF8, SRGAP1, ANTXR1
